Gene set: Sapanisertib_NCI-H2347
Species: Homo sapiens
Database: Harmonizome dataset Tahoe Therapeutics Tahoe 100M Perturbation Atlas
Description: Sapanisertib perturbation in NCI-H2347 cell line (Tahoe Therapeutics)
Set type: drug perturbation
Association: gene-drug perturbation associations by differential expression of gene following drug perturbation
Measurement: gene expression by RNA-seq

Increased expression (100):
PABPC1, POTEF, NDRG1, EEF2, FTH1, CTNNB1, PCBP2, MSN, HSP90AB1, ZFP36L1, AKAP13, MYO5B, DSPP, HMGA1, HNRNPA1, HSP90AA1, APLP2, CCNL1, TSC22D2, EEF1A1, RNF145, IGFBP3, EGR1, EIF4G2, ADAM9,
FAM13A, VEGFA, HNRNPDL, ERO1A, FOSL1, ZNF292, FXR1, MAP4K5, HIVEP2, DUSP5, UBA6, SLC2A3, FTL, MACC1, HSPA9, SGMS2, PGBD5, NFKBIA, TPM3, EEF1G, NR3C2, RICTOR, KMT2E, UPP1, BNIP3L,
NAV2, DYRK1A, NFKB1, DTNA, FHIP1A, EIF5, RPL3, DUSP10, ANXA5, SLC2A1, CLIP4, NR3C1, GRB10, DSTN, NPM1, HNRNPC, SNX9, MAP4K4, PCM1, TMBIM6, YBX1, PPARD, FOS, PUM1, SFPQ,
PPP1R15A, SYNE2, SREK1, KTN1, CAPZA2, PPDPF, RYBP, SRSF3, FOSB, MATR3, RAB11FIP1, RBM39, GPRC5A, HDGF, CLDN4, DIAPH1, MYO6, SSBP2, VGLL3, RIOK3, CENPF, SVIL, MYO10, INPP4B, DHX9

Decreased expression (100):
- TPT1 (tumor protein, translationally-controlled 1)
- TMSB10 (thymosin beta 10)
- PTMA (prothymosin alpha)
- TMSB4X (thymosin beta 4 X-linked)
- LIMCH1 (LIM and calponin homology domains 1)
- LAMB3 (laminin subunit beta 3)
- LPP (LIM domain containing preferred translocation partner in lipoma)
- EXT1 (exostosin glycosyltransferase 1)
- HSPA5 (heat shock protein family A (Hsp70) member 5)
- EFNA5 (ephrin A5)
- PARP14 (poly(ADP-ribose) polymerase family member 14)
- VCL (vinculin)
- IFI16 (interferon gamma inducible protein 16)
- IFI6 (interferon alpha inducible protein 6)
- RPL34 (ribosomal protein L34)
- ASPH (aspartate beta-hydroxylase)
- GNAS (GNAS complex locus)
- ARHGAP5 (Rho GTPase activating protein 5)
- CD2AP (CD2 associated protein)
- BZW1 (basic leucine zipper and W2 domains 1)
- BASP1 (brain abundant membrane attached signal protein 1)
- FBXO34 (F-box protein 34)
- GAPDH (glyceraldehyde-3-phosphate dehydrogenase)
- RRBP1 (ribosome binding protein 1)
- WSB1 (WD repeat and SOCS box containing 1)
- AHNAK (AHNAK nucleoprotein)
- ACTG1 (actin gamma 1)
- AP3B1 (adaptor related protein complex 3 subunit beta 1)
- RPL35A (ribosomal protein L35a)
- CAVIN1 (caveolae associated protein 1)
- TMEM263 (transmembrane protein 263)
- STAT1 (signal transducer and activator of transcription 1)
- CEP350 (centrosomal protein 350)
- MYO1E (myosin IE)
- KDM3A (lysine demethylase 3A)
- SEC31A (SEC31 homolog A, COPII component)
- RPS24 (ribosomal protein S24)
- ANXA2 (annexin A2)
- RNF213 (ring finger protein 213)
- SLC5A3 (solute carrier family 5 member 3)
- ISG15 (ISG15 ubiquitin like modifier)
- EPCAM (epithelial cell adhesion molecule)
- ARL6IP1 (ARL6 interacting reticulophagy regulator 1)
- HLA-B (major histocompatibility complex, class I, B)
- PALLD (palladin, cytoskeletal associated protein)
- FN1 (fibronectin 1)
- HLA-E (major histocompatibility complex, class I, E)
- IFIH1 (interferon induced with helicase C domain 1)
- TM4SF1 (transmembrane 4 L six family member 1)
- MAP4 (microtubule associated protein 4)
- GOLGA4 (golgin A4)
- OSBPL3 (oxysterol binding protein like 3)
- ATP1B1 (ATPase Na+/K+ transporting subunit beta 1)
- H1-0 (H1.0 linker histone)
- LMO7 (LIM domain 7)
- HDLBP (high density lipoprotein binding protein)
- PLSCR1 (phospholipid scramblase 1)
- CAB39 (calcium binding protein 39)
- OGA (O-GlcNAcase)
- CCND1 (cyclin D1)
- S100A6 (S100 calcium binding protein A6)
- ARF1 (ARF GTPase 1)
- FUT8 (fucosyltransferase 8)
- TMEM165 (transmembrane protein 165)
- CAPN2 (calpain 2)
- NF1 (neurofibromin 1)
- S100A10 (S100 calcium binding protein A10)
- CANX (calnexin)
- MYL12A (myosin light chain 12A)
- ADAR (adenosine deaminase RNA specific)
- COPB1 (coat protein complex I subunit beta 1)
- ZC3HAV1 (zinc finger CCCH-type containing, antiviral 1)
- STRN3 (striatin 3)
- RIGI (RNA sensor RIG-I)
- EIF1 (eukaryotic translation initiation factor 1)
- RAD21 (RAD21 cohesin complex component)
- CTNND1 (catenin delta 1)
- RPL23 (ribosomal protein L23)
- GNB1 (G protein subunit beta 1)
- SACK1A (scaffolding CK1 anchoring protein A)
- HMGB2 (high mobility group box 2)
- P4HA1 (prolyl 4-hydroxylase subunit alpha 1)
- ZFAND6 (zinc finger AN1-type containing 6)
- SCD (stearoyl-CoA desaturase)
- BDP1 (BDP1 general transcription factor IIIB subunit)
- SEMA4B (semaphorin 4B)
- SQSTM1 (sequestosome 1)
- MAP3K13 (mitogen-activated protein kinase kinase kinase 13)
- NPEPPS (aminopeptidase puromycin sensitive)
- MON2 (MON2 regulator of endosome-to-Golgi trafficking)
- SMURF1 (SMAD specific E3 ubiquitin protein ligase 1)
- BIRC6 (baculoviral IAP repeat containing 6)
- TTC3 (tetratricopeptide repeat domain 3)
- FRMD5 (FERM domain containing 5)
- RPS29 (ribosomal protein S29)
- SP100 (SP100 nuclear body protein)
- WARS1 (tryptophanyl-tRNA synthetase 1)
- AFF1 (ALF transcription elongation factor 1)
- CALU (calumenin)
- HNRNPH1 (heterogeneous nuclear ribonucleoprotein H1)
